Gene set: CPC009 VCAP 6H-BRD-K81814927-10.0
Species: Homo sapiens
Database: Enrichr library LINCS L1000 Chem Pert
Set type: genes differentially expressed after treatment with a drug or compound
Resource: https://clue.io/

Up-regulated or higher (79):
- DDX28 (DEAD-box helicase 28)
- PTPRC (protein tyrosine phosphatase receptor type C)
- ZSCAN12 (zinc finger and SCAN domain containing 12)
- PPP2R5D (protein phosphatase 2 regulatory subunit B'delta)
- KLHL35 (kelch like family member 35)
- HFE (homeostatic iron regulator)
- FGFR3 (fibroblast growth factor receptor 3)
- CAMK2B (calcium/calmodulin dependent protein kinase II beta)
- DECR2 (2,4-dienoyl-CoA reductase 2)
- EDA (ectodysplasin A)
- ASPH (aspartate beta-hydroxylase)
- ZNF787 (zinc finger protein 787)
- CACNG4 (calcium voltage-gated channel auxiliary subunit gamma 4)
- RTN3 (reticulon 3)
- CDC40 (cell division cycle 40)
- IGFBP1 (insulin like growth factor binding protein 1)
- GLO1 (glyoxalase I)
- BCLAF1 (BCL2 associated transcription factor 1)
- ATP2B1 (ATPase plasma membrane Ca2+ transporting 1)
- TCF12 (transcription factor 12)
- NFKBIB (NFKB inhibitor beta)
- NOP14-AS1 (NOP14 antisense RNA 1)
- LDOC1 (LDOC1 regulator of NFKB signaling)
- DRD1 (dopamine receptor D1)
- ZNF148 (zinc finger protein 148)
- IL22RA1 (interleukin 22 receptor subunit alpha 1)
- MEF2C (myocyte enhancer factor 2C)
- NR3C1 (nuclear receptor subfamily 3 group C member 1)
- DCAF11 (DDB1 and CUL4 associated factor 11)
- PGRMC1 (progesterone receptor membrane component 1)
- CAND2 (cullin associated and neddylation dissociated 2 (putative))
- TEDC2 (tubulin epsilon and delta complex 2)
- HAVCR1 (hepatitis A virus cellular receptor 1)
- NR2E3 (nuclear receptor subfamily 2 group E member 3)
- PKP3 (plakophilin 3)
- ERAL1 (Era like 12S mitochondrial rRNA chaperone 1)
- AGRN (agrin)
- MRPL24 (mitochondrial ribosomal protein L24)
- ZYX (zyxin)
- PRPSAP2 (phosphoribosyl pyrophosphate synthetase associated protein 2)
- TCF3 (transcription factor 3)
- EPS8L2 (EPS8 signaling adaptor L2)
- AHCYL2 (adenosylhomocysteinase like 2)
- PGGT1B (protein geranylgeranyltransferase type I subunit beta)
- JUN (Jun proto-oncogene, AP-1 transcription factor subunit)
- EXT2 (exostosin glycosyltransferase 2)
- NPR2 (natriuretic peptide receptor 2)
- MAP4K5 (mitogen-activated protein kinase kinase kinase kinase 5)
- KBTBD11 (kelch repeat and BTB domain containing 11)
- PNOC (prepronociceptin)
- HNRNPA3 (heterogeneous nuclear ribonucleoprotein A3)
- SMARCA4 (SWI/SNF related BAF chromatin remodeling complex subunit ATPase 4)
- CDK10 (cyclin dependent kinase 10)
- CAND1 (cullin associated and neddylation dissociated 1)
- AFF1 (ALF transcription elongation factor 1)
- EPS15 (epidermal growth factor receptor pathway substrate 15)
- EBF2 (EBF transcription factor 2)
- CEACAM5 (CEA cell adhesion molecule 5)
- DTNA (dystrobrevin alpha)
- ZNHIT3 (zinc finger HIT-type containing 3)
- CACNA1D (calcium voltage-gated channel subunit alpha1 D)
- PVR (PVR cell adhesion molecule)
- ERG (ETS transcription factor ERG)
- EDEM3 (ER degradation enhancing alpha-mannosidase like protein 3)
- XBP1 (X-box binding protein 1)
- ZNF783 (zinc finger protein 783)
- ECEL1 (endothelin converting enzyme like 1)
- APOA1 (apolipoprotein A1)
- TCF7 (transcription factor 7)
- HNRNPL (heterogeneous nuclear ribonucleoprotein L)
- WSB1 (WD repeat and SOCS box containing 1)
- BAHCC1 (BAH domain and coiled-coil containing 1)
- PTMA (prothymosin alpha)
- NEU2 (neuraminidase 2)
- ZZEF1 (zinc finger ZZ-type and EF-hand domain containing 1)
- ITGB4 (integrin subunit beta 4)
- P2RY2 (purinergic receptor P2Y2)
- ITCH (itchy E3 ubiquitin protein ligase)
- CDKN2A (cyclin dependent kinase inhibitor 2A)

Down-regulated or lower (78):
ATP2C1, CTSD, GRB10, LYRM1, COPB2, PSMD2, EGFR, FOXG1, PSME2, EED, MTERF3, AKAP10, EIF4EBP1, SNHG20, CPN2, DIAPH1, HOOK2, SESN1, OXCT1, SMC1A, INPP1, BABAM2, HEG1, GHITM, CD81,
LHX1, ADAM23, AGK, CTF1, JMJD6, B3GALT1, TMCC1, DMAC2L, FBXW12, CASKIN2, GOSR1, CTSE, KLHL21, IL6, SFN, SOX11, MNAT1, TRAPPC6A, APEH, ANO2, PAK6, ANKRD36BP2, HPRT1, VGLL4, DAXX,
PSMG1, ARHGAP44, C12orf43, SORBS3, ARID5B, EIF2B1, NUP93, CREB3L1, HS3ST1, ASGR2, APPBP2, CD84, HOXD10, ICAM3, FKBP4, ACSF2, BACH1, DBP, FTSJ1, HROB, CHIC2, GAP43, BNC2, MAP3K4, CROCC,
GPR161, CALCA, JADE2
